CPC014 HEPG2 6H-BRD-K01436366-10.0
Homo sapiens, Enrichr library LINCS L1000 Chem Pert

Set type: genes differentially expressed after treatment with a drug or compound
Resource: https://clue.io/

Up-regulated or higher (47):
EP400 MAP7D1 CALM1 CD4 ABL1 JUN TMEM230 CDC14B IL16 C2orf72 P4HA2 AMDHD2 ZSCAN5A LSM14A ETV2 FYN NR0B2 ODR4 COL18A1 ARID4A TEK DNAH3 CLEC4A ARID1A ZNF862
LHX1 AAK1 NR0B1 ALMS1 CA12 ABI2 CD2BP2 DSG2 SDHB BAX HLA-DRA ADRA1A ARHGAP28 APMAP CCR1 ABR HNRNPA3 CLPX ENPP1 BRINP3 BCKDHB GJB3

Down-regulated or lower (39):
BEX4 APEH CDK5RAP3 KNL1 RPAP1 ANGPT2 H3C11 ARL3 CACNA1I BIRC3 ALMS1 BBX HFE NMT1 C2 RNH1 TOP2A BMAL1 RAB15 TIMM9 BLTP1 SH3BP5 ZYX FAM149B1 CENPS
SEC63 TSPAN4 ZSCAN12 CHP2 NOC2L ZZEF1 EPHB1 NUBP2 SPEN UBE3B TCERG1 HOXB8 EPRS1 ACTL7A
